# Gamma-hydroxybutyric acidaemia C0268631 mouse GSE2866 sample 311

Organism: Mus musculus
Source: Enrichr library Disease Perturbations from GEO
Set type: genes differentially expressed in disease samples or models against controls
Resource: http://www.ncbi.nlm.nih.gov/geo/

Up-regulated or higher (327):
Abcg1, Aco2, Actr2, Agap3, Agt, Akt2, Ap1m1, Ap2a2, Ap2b1, Ap2m1, Apba2, Aqp4, Arf1, Arf3, Arglu1, Arhgap39, Arl6ip1, Arl6ip5, Arpc3, Asns, Astn1, Atf4, Atf5, Atp1a1, Atp6v0e2,
AU040320, B4galt2, Basp1, BC004004, BC017643, BC094435, C1qc, C4a, Hpca, Calb2, Calm3, Camk2b, Cbfb, Ccdc186, Cd14, Cd63, Cebpa, Chrm1, Chst2, Cirbp, Cnn3, Cog6, Copa, Cox7c, Cpne3,
Cpsf7, Creb3l1, Csf1r-ps, Csnk2b, Cst3, Cstpp1, Ctnnd2, Ctps1, Ctsd, Ctss, Cul2, Cx3cl1, Cyc1, Dbi, Ddit3, Ddx56, Dhrs1, Dhrsx, Dkk3, Dlg4, Dnajc8, Dnm1, Dock9, Dync1i1, Dynlrb1,
Efna3, Eif3c, Eif3j1, Eif3k, Eif4a2, Elp3, Epn1, Epn2, Eprs1, Fbxo6, Fkbp1b, Foxg1, Fscn1, Ftl1-ps2, Gabarapl1, Gabrb3, Gatm, Gfap, Glmp, Gm16374, Gm9292, Gnai2, Gnai3, Gnb1, Gng5,
Gnl1, Gpr12, Gpr37l1, Gpr50, Gria1, Grina, Gsk3a, Gstm1, Gstp1, H1f0, H3f3b, Hba-a2, Hdlbp, Hgs, Hint1, Hmox1, Hopx, Hsp90ab1, Htra2, Ifngr2, Ift88, Igf2bp2, Igsf8, Il27ra, Immt,
Inpp4a, Inpp5k, Itm2c, Bri3, Itpkb, Kalrn, Kcnma1, Lamp1, Ldb2, Limk1, Lmo1, Lmo4, Lrp1, Lrpap1, Lrrc58, Lta4h, Ly6c1, Ly6h, Map6, Mcrip1, Med27, Mef2d, Mfge8, Mfhas1, Morf4l1, Mrpl30,
Mt2, Psap, Mthfs, Napa, Ncdn, Ndufa7, Ndufb7, Ndufs2, Ndufv1, Necap1, Neurod6, Nfe2l1, Nipsnap2, Nnat, Nomo1, Nptx1, Nsf, Nsmf, Ntpcr, Nudcd3, Nupr1, Id3, Pabpc1, Pcdha12, Pcid2,
Pfkm, Pgrmc1, Phpt1, Phxr4, Pja1, Pla2g1b, Plk2, Plk3, Plppr2, Ccn3, Pnkd, Ppm1a, Ppp1r18, Ppp2r5a, Ppp3r1, Prnp, Psat1, Psd, Psmb3, Psph, Ptk2b, Ptms, Lars1, Rab11b, Rack1,
Rae1, Rbm3, Rfc2, Rfng, Rgs14, Rgs3, Rhoc, Rnasek, Rnaset2a, Rnf10, Rnf14, Rnf141, Rnf181, Rogdi, Rpl10, Rpl13, Rpl19, Rpl22l1, Rpl23a, Rpl27a, Rpl3, Rpl34, Rpl36, Rpl37a, Rpl41,
Rpl6, Rpl7a, Rpl8, Rplp0, Rps11, Rps16-ps2, Rps2, Rps23, Rps27, Rps27a, Rps3, Rps3a1, Rps5, Rps6, Rraga, Rragc, Rrp9, Rxrb, S100a6, Sat1, Sct, Septin9, Serpina3n, Serpine2, Sez6,
Sf3a2, Sgce, Sgta, Slc1a4, Slc30a3, Slc3a2, Slc7a5, Snrpa, Snrpb, Snrpd2, Snu13, Sorbs1, Sowaha, Sox2, Sparcl1, Spats2, Sprr1b, Sprr2e, Sprr2g, Sptbn1, Sqstm1, Srebf1, Add1, Ssr3, Sstr4, Ssx2ip,
St6galnac5, Stom, Sult4a1, Sumo3, Surf4, Syngr1, Syt1, Taf9-ps, Tbc1d24, Tbl1xr1, Tcf4, Tff1, Tfrc, Tgfb1i1, Thra, Tle5, Tmem129, Tmem223, Tmem250, Tmsb4x, Tnks2, Tpgs2, Tpi1, Trim43b, Tsen34,
Tspo, Tuba4a, Tubb3, Tyrobp, Uba2, Uba1, Ube2l3, Ube2n, Ubr4, Ugt1a10, Uqcc1, Usf2, Usp10, Vkorc1, Vps28, Vps51, Vsnl1, Wdr82, Wfs1, Ybx1, Ywhaz, Zfp36l1, Zmym4, Zmynd11, Zwint

Down-regulated or lower (273):
Fth1, Pkm, Spock2, Idi1, Snap25, Rtn1, Vmp1, Rbm42, Cox6a1, Cox5b, Npepps, Bpgm, Gad1, Cfl1, Calm1, Rnf13, Nell2, Nrsn1, Tubb4a, Rhou, Glrb, Nudt3, Ddit4, Clu, Gtf2f2,
Ttc3, Tpt1, Tuba1a, Mag, Txn1, Ppp3ca, Ddr1, Dbndd2, Aatk, Mog, Skp1, Enpp2, Zmiz2, Sst, Bckdhb, Plekhb2, Zdhhc9, Dpp8, Hbb-b2, Septin4, Hip1r, Septin5, Matr3, Ca2, Ntsr2,
Psma6, Tsc22d1, Rap1gds1, Nudt4, Gpm6b, Dynll1, Bbln, Pdia3, Itm2b, Timm13, Pptc7, Uqcrh, Pdxk, Ckb, Sdhd, Oaz2, Trp53inp2, Ina, Ndfip1, Cs, Tubb5, Gstm5, Pcdhga10, Gm15772, Atp5po,
Nptn, Pgam1, Scn1b, Trim28, Pfn2, Cltc, Hspa5, Gsn, Degs1, Mdh2, Dennd5a, Rufy3, Tmem68, Eef2, Jund, Pcsk2, Ccni, Pcyt2, Ubb, Ppia, Ndufs5, Rbx1, Prdx6, GM19558, Slc22a17,
Rps7, Dynlt1a, Ndufb6, Mlf2, Cplx1, Mrfap1, Pgk1, Id2, Atp6v1b2, Lsm14b, Pdha1, Actg1, Igf2, Chchd10, Hsph1, Bsg, Ywhah, Srsf6, Plp1, Qdpr, Prdx6b, Lamtor4, Nrgn, Vps29, Sdhc,
Tkt, Prdx5, Atp5c1-ps, Ugt8a, H2ac6, Dmtn, Hba-a1, Laptm4a, Eno2, Cnih2, Rpl28, Ptgds, Morf4l2, Icam5, Ptma, Dusp1, Wdr6, Uchl1, Scn1a, Atp2a2, Psmc6, Scd2, Mff, Rtn4, Pltp,
Htra1, Myl12a, Laptm4b, Clptm1, Praf2, Gdi1, Gas6, Serpini1, Srsf5, Hk1, Pld3, Tuba1c, Gabbr1, Cldn11, Gja1, Sgk1, Ap3d1, Gap43, Alg2, Ndufb3, Sqle, Stub1, Scd1, Hspa8, Hsbp1,
Maged1, Stxbp1, Ndrg1, Marchf6, Bnip3, Prkcd, Yipf4, Hmgcs1, Septin7, Ddx39b, Csrp1, Slc25a4, Ppp2r1a, Mobp, Atp6v1d, Cntn1, Thy1, Map1lc3a, Hsd17b4, Ndufb9, Apod, Slc12a2, Fkbp1a, H3f3a, Ago2,
Tmsb10, Npy, Rps17, Cacnb3, Atp5mj, Igfbp2, Cox6c, Ache, Ppp2r5c, 4833439L19Rik, Zic1, Ndufa13, Adgrb1, Myadm, Tomm7, Stx1a, Atp6v1g1, Capzb, Stmn1, Atp5pf, Ncor2, Anxa11, Cnih1, Tspan7, Mt3,
Pfkl, Sh3gl3, Pcbp1, Ddx17, Cox7a2, Pcp4, Atp5f1c, Fam120a, Cmpk1, Slc32a1, Meg3, Marcksl1, Mt1, Sft2d1, Edf1, R3hdm1, Sparc, Irs2, Rhob, Dld, Ttr, Hnrnpa2b1, Syp, Atp6v0b, Rps24,
Tubb3-ps1, Rabac1, Tbr1, Gnas, Mbp, Pclo, Nhp2, Snca, Arxes2, Nme3, Suclg1, Rab18, Psmb7, Cdk16, Rtn3, Kcnk1, Itm2a, D430019H16Rik, Pea15a, Ranbp1, Mal, Cpe, Serinc3

Study: GSE2866
